# MYC MYC  VS WT MOUSE GSE55272 CREEDSID GENE 1817

Organism: Mus musculus
Source: Enrichr library TF Perturbations Followed by Expression
Set type: genes differentially expressed after knockdown, knockout, mutation or overexpression of the named gene
Resource: http://www.ncbi.nlm.nih.gov/geo/

Up-regulated or higher (235):
Samd12, Ctsk, Slc17a8, Rbm11, Map3k13, Rcan2, Trat1, A4gnt, Fam53b, Ccr8, Rdh16, Lratd2, Ms4a7, Ccr2, Tyw5, Lgals1, Tmie, Mmd2, Gngt1, Hycc1, Igsf11, Sfrp5, Rgcc, Themis, Mapre1,
Gem, Omd, Cst7, Opcml, Mir27b, Zfp42, Bhmt, Ighm, Ier3, Stk38l, Tubgcp5, Tipin, Mgp, Cidea, Pparg, Nxpe2, Arl10, Sult1e1, Rnf183, Slc13a5, Icam1, Mybl1, Acot4, Fmr1nb, Plin4,
Gstm2, Osbpl3, S100a9, Actr3b, Slc16a5, Stap1, Spp1, Lgi1, Slc15a5, Slx4ip, Fbxl21, Tmc5, Cdkn1a, Tubb2a, Gpat3, Ppp1r3b, Fbxo25, Crat, Arpp19, Cdhr2, Cyp8b1, Gan, Tenm3, Il4, Vnn1,
Bbs4, Cabyr, Prlr, Bcam, Nudt10, Slc25a21, Mvd, Orm2, Robo1, Dnajc12, Nt5e, Slc13a3, Arhgef37, Gpam, Pvt1, Treh, Rcan1, Cd14, Chek2, Mtnr1a, Tfrc, Smarca5, Steap4, Casp1, Pard6g,
Tjp3, Slc35f2, Pgd, Saa2, Olig1, Itgb3bp, Bhlhb9, Nqo1, S100a8, Aoah, Prtn3, Scara5, Gsta1, Cxcl13, Ccl3, Aqp8, Bet1, Tbc1d25, Tox, Raet1e, Il21, Tsc22d1, Isl1, Scin, Acss3,
Irak3, Cd28, Rgs13, Creb3l1, Camkmt, Trim13, Elovl6, Slc22a15, Alpk1, Pcdh19, Tspyl4, SAA3P, Btc, Plk3, Tuba8, Polr2d, Polr2k, Slc45a3, Lpin1, Cnga1, Arhgef9, Rngtt, Glod5, Ube2u, Anxa5,
Ccdc122, Ddc, Mthfd2, Lipg, Mir410, Spin4, Nat1, Fkbp5, Cd36, Gpr65, Plgrkt, Ppp1r10, Fitm1, Mid1, Me1, Ndufaf2, Mir128-1, Mptx1, Tceal5, Proca1, Daam2, Nup93, Fkbp1b, Tceal8, Tlr2,
Scgb3a2, Tbc1d7, Dbf4, Pex11a, Lrtm1, Chek1, Tmem98, Rsad2, Mbd1, Gprc5b, Slc8a1, Hcls1, Cidec, Ntrk2, Moxd1, Abcd2, Bcl3, Gna14, Pdk4, Leap2, Nectin1, Tubb4a, Mdp1, Flot1, Lcn2,
Snora75, Spon2, Acyp2, Gnai1, Cxcl1, Slc10a6, Mogat1, Cwc27, Uck1, Gal3st1, Extl1, Gml, Rec114, Mfsd2a, Mrap, Thrsp, Apoa4, Pik3r3, Gtf2e1, MT2A, Tlr5, Pltp, Prrg3, Gpx6, Acot2,
Slc25a19, Tex12, Tfcp2l1, Sycp3, Lacc1, Slc22a7, Pgrmc2, Tsku, Sobp, Slc22a3

Down-regulated or lower (166):
A1bg, Actl6b, Actn3, Adam1b, Adgrf1, Ak4, Alb, Ankrd61, Aph1b, Apoa1, Apoe, Arrdc3, Asphd2, Bcl6, Bmf, Catsperz, Ccl7, Ccl8, Cd19, Cdh1, Cdh15, Cdkn2a, Cdrt4, Chrna7, Chst3,
Chst4, Cldn15, Cldn24, Cpz, Crispld2, Crtac1, Cyb5r1, CYP2G1P, Dach1, Dbp, Dclk3, Def6, Derl3, Dok3, Dsn1, Emp2, Enpp6, Ermard, Esm1, F11, Fabp5, Fbxo21, Fgg, Fthl17e, Fzd8,
Rgs16, Gli3, Gpcpd1, Gpr146, Gpr17, Gpx2, Grem2, Grm8, Gsn, Gstp1, Gsx2, GVINP1, Hey2, Hrct1, Hsd17b6, Ifna13, Igfbp2, Igfl3, Irs2, Kcna1, Kcnb1, Kir3dl1, Klhl29, Krtap19-1, Lepr,
Lifr, Lmod3, Sap25, Lrcol1, Lrrtm3, Maff, Mall, Maneal, Map2k6, Meg3, Meltf, Meox2, Miga1, Mir216b, MIR323A, Mir346, Mplkip, Mpz, Myl1, Mylk4, Nab2, Ndrg1, Ndufs4, Nipal1, Myc,
Nr1i3, Nxph3, Ocln, Olig3, Oprk1, Pax1, Pclo, Peli3, Penk, Per3, Pi15, Plat, Rbp7, Psca, Rab38, Rapgef4, Rasl11b, Rbp1, Rcvrn, Reep1, RNA28S5, Rnase1, Rnf186, Rnf39, Scarna13,
Scn1b, Sema3c, Siglec15, Slc30a2, Slc39a4, Slc7a13, Slc8b1, Slitrk4, Smad7, Smad9, Sncg, Snora16a, SNORA3A, Snora52, Snora73a, Snora73b, Snord104, Snord15b, Snord33, Snord87, Sntg1, Socs2, Sprr4, Srpx, Stc2,
Tbc1d30, Tent5a, Tex22, Tff3, Ticam2, Tmem207, Tmem213, Tmem45a, Tmem45b, Ucp3, Upp2, Vpreb1a, Wee1, Wfdc13, Wnt4, Zbtb48

Study: GSE55272
